Gene list: MK-3903_CHP-212
Species: Homo sapiens
Database: Harmonizome dataset Tahoe Therapeutics Tahoe 100M Perturbation Atlas
Description: MK-3903 perturbation in CHP-212 cell line (Tahoe Therapeutics)
Set type: drug perturbation
Association: gene-drug perturbation associations by differential expression of gene following drug perturbation
Measurement: gene expression by RNA-seq

Increased expression (100):
- VCL (vinculin)
- ZSWIM6 (zinc finger SWIM-type containing 6)
- VMP1 (vacuole membrane protein 1)
- HSP90AB1 (heat shock protein 90 alpha family class B member 1)
- HSP90AA1 (heat shock protein 90 alpha family class A member 1)
- TLE4 (TLE family member 4, transcriptional corepressor)
- GAPDH (glyceraldehyde-3-phosphate dehydrogenase)
- EXT1 (exostosin glycosyltransferase 1)
- PTPRD (protein tyrosine phosphatase receptor type D)
- GBE1 (1,4-alpha-glucan branching enzyme 1)
- FNDC3A (fibronectin type III domain containing 3A)
- LINGO2 (leucine rich repeat and Ig domain containing 2)
- MCL1 (MCL1 apoptosis regulator, BCL2 family member)
- EGR1 (early growth response 1)
- TIMP3 (TIMP metallopeptidase inhibitor 3)
- INTS6 (integrator complex subunit 6)
- VIM (vimentin)
- LSAMP (limbic system associated membrane protein)
- SLIT2 (slit guidance ligand 2)
- FMN1 (formin 1)
- STAT3 (signal transducer and activator of transcription 3)
- PRKCA (protein kinase C alpha)
- TAS2R14 (taste 2 receptor member 14)
- PDE10A (phosphodiesterase 10A)
- CANX (calnexin)
- RPL4 (ribosomal protein L4)
- RAD51B (RAD51 paralog B)
- HOMER1 (homer scaffold protein 1)
- PDE3A (phosphodiesterase 3A)
- HSPA5 (heat shock protein family A (Hsp70) member 5)
- RAB7A (RAB7A, member RAS oncogene family)
- RIGI (RNA sensor RIG-I)
- MYO1E (myosin IE)
- RPL19 (ribosomal protein L19)
- ASPH (aspartate beta-hydroxylase)
- LRRFIP1 (LRR binding FLII interacting protein 1)
- ARIH1 (ariadne RBR E3 ubiquitin protein ligase 1)
- FLT1 (fms related receptor tyrosine kinase 1)
- FOS (Fos proto-oncogene, AP-1 transcription factor subunit)
- LOC102724023 (glutamine amidotransferase class 1 domain containing 3B)
- IGFBP3 (insulin like growth factor binding protein 3)
- HNRNPC (heterogeneous nuclear ribonucleoprotein C)
- ACTG1 (actin gamma 1)
- EIF1 (eukaryotic translation initiation factor 1)
- DST (dystonin)
- RPS23 (ribosomal protein S23)
- STK38L (serine/threonine kinase 38 like)
- GLCCI1 (glucocorticoid induced 1)
- NR4A3 (nuclear receptor subfamily 4 group A member 3)
- PGK1 (phosphoglycerate kinase 1)
- AEBP2 (AE binding protein 2)
- SVIL (supervillin)
- NFKB1 (nuclear factor kappa B subunit 1)
- MBNL1 (muscleblind like splicing regulator 1)
- LIMA1 (LIM domain and actin binding 1)
- DNM3 (dynamin 3)
- HDX (highly divergent homeobox)
- FERMT2 (FERM domain containing kindlin 2)
- B2M (beta-2-microglobulin)
- NFE2L2 (NFE2 like bZIP transcription factor 2)
- HSPH1 (heat shock protein family H (Hsp110) member 1)
- ZCCHC7 (zinc finger CCHC-type containing 7)
- RPS27 (ribosomal protein S27)
- BPTF (bromodomain PHD finger transcription factor)
- APLP2 (amyloid beta precursor like protein 2)
- PDLIM5 (PDZ and LIM domain 5)
- ATXN1 (ataxin 1)
- REV3L (REV3 like, DNA directed polymerase zeta catalytic subunit)
- PPP1R15A (protein phosphatase 1 regulatory subunit 15A)
- PITPNC1 (phosphatidylinositol transfer protein cytoplasmic 1)
- UBR3 (ubiquitin protein ligase E3 component n-recognin 3)
- FAM107B (family with sequence similarity 107 member B)
- GPRC5A (G protein-coupled receptor class C group 5 member A)
- BCAT1 (branched chain amino acid transaminase 1)
- LRFN5 (leucine rich repeat and fibronectin type III domain containing 5)
- ACTN1 (actinin alpha 1)
- CXXC5 (CXXC finger protein 5)
- ADAMTS1 (ADAM metallopeptidase with thrombospondin type 1 motif 1)
- SMAD3 (SMAD family member 3)
- RPL17-C18orf32 (RPL17-C18orf32 readthrough)
- STC1 (stanniocalcin 1)
- TAF15 (TATA-box binding protein associated factor 15)
- DNAJA1 (DnaJ heat shock protein family (Hsp40) member A1)
- ST6GALNAC3 (ST6 N-acetylgalactosaminide alpha-2,6-sialyltransferase 3)
- PACS1 (phosphofurin acidic cluster sorting protein 1)
- BCAS3 (BCAS3 microtubule associated cell migration factor)
- CENPF (centromere protein F)
- TIMP2 (TIMP metallopeptidase inhibitor 2)
- GPBP1 (GC-rich promoter binding protein 1)
- RPL13A (ribosomal protein L13a)
- DIAPH2 (diaphanous related formin 2)
- TPT1 (tumor protein, translationally-controlled 1)
- ANGPTL4 (angiopoietin like 4)
- SRRM2 (serine/arginine repetitive matrix 2)
- MKLN1 (muskelin 1)
- HIVEP2 (HIVEP zinc finger 2)
- TIPARP (TCDD inducible poly(ADP-ribose) polymerase)
- EEF1A1 (eukaryotic translation elongation factor 1 alpha 1)
- NACA (nascent polypeptide associated complex subunit alpha)
- PTPRE (protein tyrosine phosphatase receptor type E)

Decreased expression (100):
- DDX1 (DEAD-box helicase 1)
- IGF2 (insulin like growth factor 2)
- NRG1 (neuregulin 1)
- LPIN1 (lipin 1)
- SYT1 (synaptotagmin 1)
- COL1A1 (collagen type I alpha 1 chain)
- HNRNPU (heterogeneous nuclear ribonucleoprotein U)
- NPEPPS (aminopeptidase puromycin sensitive)
- SOS1 (SOS Ras/Rac guanine nucleotide exchange factor 1)
- NEK7 (NIMA related kinase 7)
- HIF1A (hypoxia inducible factor 1 subunit alpha)
- HIP1 (huntingtin interacting protein 1)
- ZMYM2 (zinc finger MYM-type containing 2)
- MSI2 (musashi RNA binding protein 2)
- FOXK2 (forkhead box K2)
- LUC7L3 (LUC7 like 3 pre-mRNA splicing factor)
- CEP95 (centrosomal protein 95)
- TBL1XR1 (TBL1X/Y related 1)
- TPST1 (tyrosylprotein sulfotransferase 1)
- RBM25 (RNA binding motif protein 25)
- HELZ (helicase with zinc finger)
- AOPEP (aminopeptidase O (putative))
- RPS2 (ribosomal protein S2)
- KMT2E (lysine methyltransferase 2E (inactive))
- NCAM2 (neural cell adhesion molecule 2)
- MAP1B (microtubule associated protein 1B)
- ADGRG6 (adhesion G protein-coupled receptor G6)
- COL3A1 (collagen type III alpha 1 chain)
- DHX9 (DExH-box helicase 9)
- H3-3B (H3.3 histone B)
- MAP3K2 (mitogen-activated protein kinase kinase kinase 2)
- FKBP1A (FKBP prolyl isomerase 1A)
- NAMPT (nicotinamide phosphoribosyltransferase)
- FKBP10 (FKBP prolyl isomerase 10)
- KMT2C (lysine methyltransferase 2C)
- ARHGAP5 (Rho GTPase activating protein 5)
- MBTD1 (mbt domain containing 1)
- OGA (O-GlcNAcase)
- KPNB1 (karyopherin subunit beta 1)
- FXR1 (FMR1 autosomal homolog 1)
- HMGB2 (high mobility group box 2)
- PLAT (plasminogen activator, tissue type)
- SH3BP5 (SH3 domain binding protein 5)
- GRB2 (growth factor receptor bound protein 2)
- TAF1D (TATA-box binding protein associated factor, RNA polymerase I subunit D)
- TENT5A (terminal nucleotidyltransferase 5A)
- CCNY (cyclin Y)
- CRH (corticotropin releasing hormone)
- ELF2 (E74 like ETS transcription factor 2)
- PHIP (PHIP subunit of CUL4-Ring ligase complex)
- XPO1 (exportin 1)
- WSB1 (WD repeat and SOCS box containing 1)
- SCN9A (sodium voltage-gated channel alpha subunit 9)
- CD55 (CD55 molecule (Cromer blood group))
- NKTR (natural killer cell triggering receptor)
- PHF3 (PHD finger protein 3)
- CDC27 (cell division cycle 27)
- NUCKS1 (nuclear casein kinase and cyclin dependent kinase substrate 1)
- PCM1 (pericentriolar material 1)
- ZNF207 (zinc finger protein 207)
- RPL38 (ribosomal protein L38)
- NCOR1 (nuclear receptor corepressor 1)
- FOXO3 (forkhead box O3)
- UBA2 (ubiquitin like modifier activating enzyme 2)
- TRIB2 (tribbles pseudokinase 2)
- LMAN1 (lectin, mannose binding 1)
- SLITRK6 (SLIT and NTRK like family member 6)
- EPRS1 (glutamyl-prolyl-tRNA synthetase 1)
- RBPJ (recombination signal binding protein for immunoglobulin kappa J region)
- CASC3 (CASC3 exon junction complex subunit)
- HAND2 (heart and neural crest derivatives expressed 2)
- QKI (QKI, KH domain containing RNA binding)
- BTAF1 (B-TFIID TATA-box binding protein associated factor 1)
- PSD3 (pleckstrin and Sec7 domain containing 3)
- AUTS2 (activator of transcription and developmental regulator AUTS2)
- WDR45B (WD repeat domain 45B)
- PRTG (protogenin)
- TLK2 (tousled like kinase 2)
- ANKRD28 (ankyrin repeat domain 28)
- SMARCC1 (SWI/SNF related BAF chromatin remodeling complex subunit C1)
- SPARC (secreted protein acidic and cysteine rich)
- DLC1 (DLC1 Rho GTPase activating protein)
- PPP2R5E (protein phosphatase 2 regulatory subunit B'epsilon)
- DSCAM (DS cell adhesion molecule)
- ST13 (ST13 Hsp70 interacting protein)
- ACSL3 (acyl-CoA synthetase long chain family member 3)
- FCHSD2 (FCH and double SH3 domains 2)
- CCND1 (cyclin D1)
- PIAS1 (protein inhibitor of activated STAT 1)
- IGF1R (insulin like growth factor 1 receptor)
- GNAS (GNAS complex locus)
- KDM6A (lysine demethylase 6A)
- PLPP1 (phospholipid phosphatase 1)
- NBR1 (NBR1 autophagy cargo receptor)
- DDX42 (DEAD-box helicase 42)
- KANSL1 (KAT8 regulatory NSL complex subunit 1)
- ARID5B (AT-rich interaction domain 5B)
- RALGAPA2 (Ral GTPase activating protein catalytic subunit alpha 2)
- CACNB2 (calcium voltage-gated channel auxiliary subunit beta 2)
- MYH10 (myosin heavy chain 10)
